# C4BPB

Organism: Homo sapiens
Source: Harmonizome dataset LINCS L1000 CMAP CRISPR Knockout Consensus Signatures
Set type: gene perturbation
Association: gene-gene associations by differential expression of gene A following perturbation of gene B
Measurement: gene expression by L1000 assay

complement component 4 binding protein, beta. This gene encodes a member of a superfamily of proteins composed predominantly of tandemly arrayed short consensus repeats of approximately 60 amino acids. A single, unique beta-chain encoded by this gene assembles with seven identical alpha-chains into the predominant isoform of C4b-binding protein, a multimeric protein that controls activation of the complement cascade through the classical pathway. C4b-binding protein has a regulatory role in the coagulation system also, mediated through the beta-chain binding of protein S, a vitamin K-dependent protein that serves as a cofactor of activated protein C. The genes encoding both alpha and beta chains are located adjacent to each other on human chromosome 1 in the regulator of complement activation gene cluster. Alternative splicing gives rise to multiple transcript variants. [provided by RefSeq, Jul 2008] (NCBI Entrez Gene Database, 725)

Increased expression (249):
SPRED2, RPS4Y1, METRN, SRC, TXLNA, BMP4, EEF1A2, APOD, KDM5D, SYNM, EIF1AY, KRT19, PAN2, AZGP1, KRT7, MYBPC1, STXBP2, SPRY2, ACADVL, GNA11, CFD, SCGB2A2, MLPH, SLC5A6, LOXL1,
TPSAB1, GPX3, ACSL1, FHL1, SLC38A1, PACSIN2, CHI3L1, ZBTB18, CTSZ, AGR2, NEAT1, G0S2, DKK1, BST2, SRPX, SLC25A4, PILRB, ABCC3, NFATC3, PDE4DIP, H1-0, SOX9, CKM, PLK2, SKIC2,
LTBP2, AMIGO2, PTP4A2, ZNF91, CST1, MICALL2, PFKM, DDX3Y, FSTL1, ACTN1, IGFBP6, MYBL1, G6PD, CCL19, LY75, NBEAL2, CILP, SLC7A1, SLCO4A1, ITGB4, RRAGD, CUX1, COL4A3, NES, MXRA5,
PRKCZ, MMP7, TCN1, RXRA, TFF2, CBX6, CLU, CDK5RAP3, FTH1, FABP4, RASA4, AKAP8, TIMM22, PTK2B, HAS2, TNIK, ACTA1, TBL1X, LMNB1, DNAJA3, KLHL41, ABAT, PLXNB2, RHOBTB3, SPATA20,
DUSP5, TNNC1, EFHD2, GATAD2A, PTGS2, SIM2, DPT, SLN, CSF2RB, FBLN2, ID1, CDC20, MYL2, CCN3, CHST15, SLC7A8, PCP4, CHAC1, APH1A, UAP1, SGSM2, CRISP3, CPSF1, SFI1, GOLGA8A,
TFF1, FGFR1, TESC, TTN, ZSCAN18, CXCL5, NSUN5P1, KRT8, CTSE, TPM2, MSL1, ASNS, SMARCA4, DGKZ, FLNA, TSPO, ZNF281, STUB1, PNPLA6, RBM47, LONP1, MAN2C1, CCDC92, MACROD1, UCP2,
SRRM2, ZBTB7A, AGRN, NACC2, PKIA, LMNB2, F5, BRD1, GLS, MBOAT7, DGKD, ECHDC2, PCOLCE2, TOB1, MARCKSL1, CADPS2, PDE4A, NIT1, ZEB1, BRD4, STC2, GAS1, LETM1, ARHGEF18, PIEZO1,
ADARB1, INPPL1, CRISPLD2, NSMF, ATP2A3, FBP1, ACTC1, BMP7, TOR1A, ADGRG2, PLXND1, LEF1, USP20, LTF, CLK2, ZFP36L1, DGCR8, STK25, CCND3, NME3, SEC16A, MYL1, TBX3, IRS1, SCAF4,
ACKR1, TNFAIP2, ZWINT, P4HTM, CST3, PDGFRA, MYOT, HNRNPA0, PTCH1, PDE8B, ABCB6, ARID1A, MAP2K2, GNG12, DHRS11, NKX3-1, DVL1, WTAP, ZMYND8, LRP8, ZZEF1, ALOX5, CST4, PDPK1, MYH2,
COL6A2, PBX1, CCDC69, RPRD2, SRRT, AP3D1, PHLDA1, PDXDC1, RAD23B, PRRC2B, SFXN3, NAA40, LHFPL2, CHFR, PLAAT3, TIMP3, CTSD, VOPP1, MTA1, TNNC2, CBX5, FAM50A, SLC2A10, HMG20B

Decreased expression (249):
XIC, SPON1, WFDC2, F2RL1, CLEC2B, RAPGEF5, CLDN10, H1-2, RNF167, NUDT9, STXBP6, ALDOC, THBS1, ADH5, MNAT1, DEFB1, CPM, COG7, SNAP25, TNFSF10, SLPI, BBOX1, CSTA, HERPUD1, PLK1,
EXOC5, FZD5, MPZL2, EVI2A, TSPAN1, H2AC6, NREP, RGCC, RGS10, PTK2, MAGEA3, DHRS9, CFAP20, STAT3, AGPS, FABP5, XPO7, KLK7, SLC35A5, DIPK1A, TCIM, LRRC17, MRS2, CLDND1, CTSC,
PRDX4, PDE4B, EMX2, SAR1B, SGPP1, H2BC5, HSPA6, PTHLH, MYO1B, ELF3, SOX17, CASP1, DNAJB9, GAB2, TMEM230, CFI, SERPINA5, ATP5F1C, GABARAPL2, ACKR3, WASHC4, HMGB3, TNFAIP3, GOLT1B, GDI2,
SCAMP1, ME2, NPM1, GSTA1, COMMD10, NXT2, CYP4B1, PCSK6, NDUFAB1, EIF4A3, C1QBP, SSR3, RCN2, RNF125, MUC16, MRPS28, MARCKS, PCK1, EGR2, ITM2C, TRAM1, EDN1, MRPL18, KLK8, GPR37,
EGLN3, DYNLL1, CTTN, MAGI2, PIR, CYP1A1, MRPL48, MYO1D, TTC1, PIGP, RMND1, CREM, ELP3, BPIFA1, DAZAP2, MECOM, ANOS1, CXCL8, ALDH7A1, MDFIC, SPTSSA, MED6, HAL, TXNL1, IFI16,
EAPP, TXNDC9, ASNSD1, SLC39A6, LAMP3, GET1, PEX2, EPCAM, TCF21, RNASET2, EGR1, ATP12A, CXADR, HSBP1, CRIPT, ISG20, RAP1GDS1, CCL20, DNAJB4, ATG5, AGT, KHDRBS3, MRPL42, MMP1, CCL14,
YIPF5, IFT52, MOB3B, MAG, ST6GAL1, ST6GALNAC5, FOSB, CIAO2B, METTL5, CHMP5, SUGCT, IRF8, SLC4A4, LPAR1, AQP3, LPAR3, RPS5, TANK, RNASE6, KLF6, ANG, STEAP1, SCNN1A, LMAN1, ATG12,
NUP37, SNAPC3, TSLIG2, ASH2L, VLDLR, HSD11B2, ADAMTS5, NUDT21, TXNDC15, UGT8, MRPL19, BDH2, SSR1, ARPC5, MS4A6A, BAMBI, NAV3, PDLIM1, RGS1, MCL1, UTP6, ELL2, OXA1L, OSTF1, LORICRIN,
KLK10, CD200, B3GNT2, LRP2, CCN2, VSNL1, ADPRM, FAM171A1, SPATS2L, LAPTM4B, KLK6, UQCRC2, TMPRSS4, OLR1, ARHGDIB, GLIPR1, NDUFB6, NFKB2, EGR3, TEX10, NDUFAF4, TMEM126B, CHST1, POT1, CLCA1,
RNF138, SERPINB8, PSMA3, DCUN1D1, SPARC, HSP90B1, CMC2, PITPNC1, PCSK1, GTF3C3, CP, NTS, MT1F, POLB, HSPD1, ASCL1, COG5, TAF9B, UVRAG, DAXX, MRPL39, ETS2, COL1A2, STMN2

Link: https://ncbi.nlm.nih.gov/gene/725
